Anisindione-75 mg/kg in CMC-Rat-Liver-5d
Rattus norvegicus, Enrichr library DrugMatrix

Set type: genes differentially expressed in rat or human cells and tissues after a compound
Resource: https://ntp.niehs.nih.gov/drugmatrix/

Up-regulated or higher (295):
Lgals8, Qki, Maob, Slco2b1, Rps11, Tmem98, Ilk, Dyrk2, Atp5mc3, Ndufb10, Nr1h3, Nqo1, C1qb, Ndufs6, Ube2b, Wsb2, Ahcy, Selenow, Cbs, Papss2, Pbld1, Akr1a1, Rpl10a, UGT1A6, Kat2b,
Tmem205, Cyp2f4, Rpl29, Paics, Rpl10, Ndufb7, Apoa5, C13h1orf115, Atp5po, Hsd17b10, Fth1, Gsta3, Wbp1l, Arl2bp, Tmem134, Id2, C3, Atp5f1d, LOC120102456, Pon2, Fmo5, Rnase4, Gamt, Gc, Sod1,
Gcgr, Fetub, Oaf, Plbd2, Cd14, Tmed9, Prelid1, Ptcd3, Rnasek, Ankrd13c, Eci3, Ei24, Rpl23, Adhfe1, Ranbp1, Apoa2, Sod2, Plaat3, Map2k5, Rps19, Akr7a3, Spop, Tbca, Vtn, Cxxc5,
Fyttd1, Atp5pb, Cept1, Rbp1, Son, Tpsb2, Fam162a, Kank1, Psma5, Nit2, C4bpb, Stac3, Jtb, Fabp1, Kdelr1, Psme1, Mxd4, Echs1, Tars1, Orm1, Macrod1, Sult2a1, Nudc, Gch1, Mrpl18,
Mgst1, Isoc2b, Ak3, Rpl32, Rpsa, Hrg, Sult1e1, As3mt, HSD3B, Azgp1, Zfyve21, Retsat, Rnf130, Cdc50a, Nme2, Atp5f1c, Hsbp1, Cox7b, Gne, Alcam, Micu2, Enpp3, Rps7-ps20, Rps6, Slc40a1,
Ndufb5, Itih3, Apoe, Acox2, Fgf9, Serping1, Hnrnpm, Bud31, Clta, Stmp1, Dcxr, Selenof, Nipsnap3a, Carhsp1, Cmc1, Acads, Cd74, Decr1, Fbxo9, Pxmp2, Rack1, Ebpl, Apoc1, RT1-Da, Rarres2,
Furin, Atp5mc1, Ssx2ip, Rpl35a, Rps17, Cavin3, Gabarap, Klkb1, C1s, Ptpn11, Itih4, Sft2d2, Prdx2, Rps10, Zfp598, Tm4sf4, Stard10, Rbbp7, SULT1C1, H2az2, LOC690768, Ybx1, Cmpk1, Aadat, Tmcc2,
Llph-ps1, Tmem97, Hmgn1, Ehhadh, Atp5mf, Rps5, Pgk1, Oxa1l, Psma4, Ndufs2, Ndufa5, Etfb, Park7, Mst1, Thap3, Irak1, Psme2, Inmt, Hp, Ninj1, Arhgef19, Ivd, Aox1, Cyp2c6, Nop53,
Pigr, Acaa2, Reep6, Ppa1, Psma6, Agt, Cdo1, Acadl, Ang, Dusp3, Smpdl3a, Bckdhb, Lamp1, Sigmar1, Nlrp6, Ethe1, Ugp2, Anapc5, Apoa1, Cfi, Pabir1, Adh1c, RGD1564906, Hmgb1, Rps20,
Cyp3a23-3a1, Fgb, Eif3a, Rnf10, Churc1, P4hb, Ndufv2, Gjb1, Txn1, Pacc1, Adtrp, Rps3a, Serpina10, Cyp3a9, Uqcrh, Lypla1, Rab5if, Mrps28, Kcna2, Eef2, C1qbp, Xylb, Psmd2, Gclm, Akap8l,
Ltap1, Vdac3, Lipc, Nop10, Osgin1, Mrpl11, Lcat, Acy1, Mrps35, Foxa2, Pccb, Micos10, Aldh6a1, Ybx3, Chchd3, Emc3, Luc7l2, Trim28, Prdx1, Vegfa, Ndufb8, Dynll2, Pdia3, Acaa1b, Cops9,
Slc38a3, Cxcl9, Trappc6a, Psmb4, Prph, Cox5a, Hspe1, Rida, Isca2, Rcbtb2, Ndufs7, Rps8, Slc25a30, Tpt1, Eif3h, Akt2, Cfl1, Chpt1, Dusp2, Ephx1

Down-regulated or lower (305):
Abhd2, Abhd8, Abi1, Acadm, Acly, Acp2, Acta2, Adamts1, Adora3, Alad, Alb, Aldh3a2, Anp32e, Anpep, Apoo, Arg1, Armc10, Asic3, Tat, Atf3, Atp1b1, Atp6v1c1, Avpr1a, Baat, Banf1,
Bkgd, Btg2, C18h18orf32, C9, Ca3, Canx, Capn15, Ccdc47, Ccdc80, Cd63, Cdc42ep4, Cdh1, Cdh17, Cdkn1a, Ces1c, CES5, Cfap20, Cideb, Cisd1, Clk4, Clpp, Clpx, Cmbl, Col6a3, Comt,
Copa, Cp, Cpb2, Cpn1, Cpt1a, Creld2, Crem, Cth, Ctsc, Ctsf, Ctsl, Ctss, Cyb5a, Cycs, Cyp1a2, Cyp2a2, Cyp2c11, Cyp2c22, Cyp2e1, Cyp3a18, Cyp4f6, Cyp51, Cyp7a1, Dapk1, Depp1,
Dio1, Dnajc15, Dnase1l3, Uox, Dpys, Dsp, Ece1, Eif2s1, Eln, Enc1, Ephx2, Erp29, F10, Fabp7, Fads1, Fads2, Fasn, Fcgrt, Fcna, Flna, Fmo1, Fos, G0s2, G6pc1, Gadd45a,
Gadd45gip1, Gbe1, Gck, Ghdc, Gldc, Glod5, Glul, Gnb1, Gnmt, Gnpnat1, Gsta2, Gstm1, Gstt3, Gys2, H1f0, Haao, Hacl1, Hadh, Hao2, Hbs1l, Herpud1, Hmga2, Hmgcr, Hnrnpk, Hsd17b6,
Hsd3b7, Hspa5, Hspa8, Ibsp, Ier2, Ifrd1, Il6r, Inhbe, Insig2, Jchain, Jun, Kdelr2, Khk, Klf6, Klf9, Larp7, Ldha, Ldhal1, Lman1, LOC100125365, LOC685548, Macroh2a1, Mag, Manf, Mat1a,
Mcee, Mfsd2a, Mgat3, Mgat4b, Mogs, Mpc1, Mrfap1, Mrpl15, Mrpl16, Mrpl28, Mrps11, Mrps23, Mrps25, Mrps33, Mrps5, Mrps7, Msmo1, Msrb1, Mtarc1, Mtarc2, Mtx2, Mvd, Naxd, Naxe, Ndel1,
Nedd8, Nlgn2, Npc2, Nptxr, Nr1h4, Nrep, Nsdhl, Ntmt1, Nudt4, Nupr1, Oas1k, Pah, Parp16, Pcbp1, Pck1, Pdia5, Pecr, Pemt, Per1, Pfdn1, Pgam1, Pgap6, Phb2, Phlda3, Pitpnb,
Pkig, Pklr, Plg, Plpp3, Pmvk, Pnrc1, Pc, Polr1h, Pon1, Ppp1ca, Ppp1r3c, Ppp2ca, Ppp4r3a, Prdx4, Prodh2, Puf60, Pyroxd2, Rab17, Rbis, Rdh11, Rdh16, RGD1563521, RGD1565157, RGD1565889, Rpl21,
Rpl39, Rpl6, Rraga, Sar1b, Sc5d, Scn4a, Sdcbp, Sdf2l1, Selenop, Sephs2, Serbp1, Serp1, Serpina3c, Serpina3m, Serpina3n, Serpind1, Serpini2, Sert1, Sf3b2, Shmt2, Slc22a18, Slc22a7, Slc25a25, Slc38a2, Slc39a4,
Slc6a12, Smad5, Smap2, Smim14, Snx3, Sparc, Spcs3, Spp2, Sptbn1, Srd5a1, St3gal6, Stmn1, Dst, Swi5, Syvn1, Tacr1, Tagln2, Tfrc, Timm8a1, Tln2, Tlnrd1, Tm9sf2, Tmed10, Tmem14c, Tmem176a,
Tmem256, Tmem50a, Tob2, Tsc22d1, Tsc22d3, Tsku, Tspan31, Tst, Ttc1, Ttc13, Ttn, Txnip, Ubqln1, Ugdh, Ugt2b15, Upb1, Uqcc2, Urah, Uso1, Usp18, Usp2, Utp3, Vmp1, Vps25, Wfdc2,
Yipf1, Ywhag, Zfp354a, Zfp36, Zfp36l1
